# Genes Up-Regulated In HD Neurons Treated With ZFP-A Vs Control GSE127821

Organism: Homo sapiens
Source: Enrichr library HDSigDB Human 2021
Set type: gene signatures collected for Huntington's disease research
Resource: https://www.hdinhd.org/

Genes (155):
IFFO2, MST1L, SNN, FSD2, IL4, TAPBP, SLC25A34, SIRAL2, TRMT10A, RPS6KA4, RAB6D, GLS2, ADGRG5, SSX6P, SSX1, TSPAN32, NEURL1, GPRIN2, TGM2, CYP1A1, WDR1, SRF, SNX17, SSX9P, KCNH1,
TCTA, PDCD1, SSX8P, SSX4, SLC66A2, LMX1A, CASP1, SMARCE1, TTLL9, ASB15, CEBPE, ARHGEF16, H2BC5, HDGF, FPR1, EYA1, MYPN, CFAP65, OBP2A, BCOR, PIP4K2A, TMBIM1, CCN1, DNAJB5, AP2A1,
PEX19, SGCA, MINDY4, KRTAP5-2, RBM5, TRMT61A, TRAPPC3L, TNNT2, EGR3, PDE6D, SSX2B, ZNF800, UBE2Z, RTP1, DNAJB7, PRKAG3, ALKBH6, SHISA2, TRIOBP, HSF4, KCNC2, NCDN, KLK6, CLTA, EIF4A2,
KCNK7, MCF2L, PLCH2, TP73, TUBG1, APLP2, LGALS4, NAALADL1, PREB, KRTAP5-7, MRPL24, SSX5, VNN1, SSX4B, TMPRSS5, TWIST2, TTLL10, OGG1, AIRE, MBOAT1, CIRBP, INMT, PXMP2, NXPH4, GLIPR2,
FSCN2, CINP, DOK2, IL38, SSX2, LMAN2, EHD1, HTRA2, FLYWCH2, RCSD1, TRPV1, MMP25, MST1, DUSP13B, KRT222, INSL3, ACSF3, KLK1, NLRP3, KRTAP5-10, SIMC1, PLXNB2, GOLM2, CMTM5, SSX7,
EPHB4, MST1R, PURB, OBP2B, ADAMTSL5, SYT12, RAB6C, RAB6A, HERC2, IGFLR1, RING1, IFT140, GJD4, NELFCD, CHRAC1, SSX3, CACNA1C, FOXE3, HCN2, PRR22, POU2AF1, MRPL40, CCL17, SPOUT1, ID3,
RPS6KL1, ITGB2, PKD2L2, SNAPC2, MLPH

Study: GSE127821
